Organism: Mus musculus
Source: Enrichr library RNAseq Automatic GEO Signatures Mouse
Set type: genes differentially expressed between conditions of a GEO RNA-seq study

Up-regulated or higher (250):
Commd6, Sun2, Ppp2r2b, Pcdhga7, App, Cd79a, Ppm1b, Ptma, Gm29427, Wdr43, Btf3l4, Ccdc81, Hcls1, Nudt3, Neurl1b, Hspa1b, Slc25a26, Rftn1, Lipo2, Gsr, Csprs, Aars1, Rs1, Ncbp2as2, Bag1,
Cdh12, Gm3317, 4930442H23Rik, Dnah10, Zbed3, Slc24a5, Actr3-ps, Gm43058, Gm8624, Ccni, Pla2g4f, MARC2, Ak7, Pif1, Grhl2, Samm50, Agpat1, C4bp, Fxyd4, Tecr, Timm8a1, Myef2, Gm13285, Anapc13, Gm5884,
Ccdc73, Gm18733, Fam184b, Gm20715, Nkain2, Mia, Gemin4, Mthfsl, Gm10233, Gm28551, Rpl28, Piwil2, Klhdc8a, Hmgb2, Vmn1r32, Gm9242, Serpina1a, Gm5511, Gm6161, Zfp608, Tagap1, Apoa1, Rab18, Ccdc28b, Fadd,
Ubald2, Ap3s1-ps2, Ptms, GM28048, Gm13135, Rsrc1, Rnf26, Nfkbil1, Gm7146, Gm45213, St13, Calm3, Rabgef1, Rhox2f, Hnrnpa0, Fasl, Ybx3, Slc17a8, Mrpl37, Gm2423, Tmem98, Pcp4, Thsd1, Cdca8, Cln5,
Col12a1, Daxx, Dynlrb1, Mrpl2, Gm15481, Pcdhga6, Slc6a15, Rad23b, Gm13736, Pimreg, Myh3, Eif2b4, Oxld1, Sema6a, Rangap1, Rpl39, Rps15a-ps6, Lix1l, Cd86, Pdcd4, Rpl31, Me3, Rab21, Gm3043, Dpysl2,
Hikeshi, Cd8a, Atp6v1d, Hhipl2, Mok, Far2, Uap1l1, Rspo2, Khdc3, Cilp, Vps53, Ywhae, Cdkn1b, Dynll1, Ybx1, Apmap, Becn1, Gap43, Gm12403, FUT10, Rtl8c, Gm17082, Chrm1, Gm21972, Gm5108,
Plk1, Gabrg1, Bet1l, Vps18, Hk1, Bex3, Gm10146, Sgsm1, Gm17509, Timm8b, Fahd1, Iho1, Rpl5, Spic, Gm3411, Sorcs3, Pycard, Rbis, Rpl11, Slc5a4b, GM20671, Rps14, Gm42857, Lrit2, Gm9830,
Klhdc2, Fgf7, Kifc1, Fgf1, Gm13252, Gm9234, Zfp830, Kctd3, Tma7, Alox5, Tpt1, Muc5b, Mpnd, Drc4, Golim4, Taf9, Gpr174, Elp3, Gm4853, Slc25a19, Atp5me, Rybp-ps, Slc25a44, Specc1, Cpe,
Usp8, Saxo5, Hsph1, Gm6733, GM10719, Tssk3, Dnah7c, Pth2r, mt-Nd6, AC132444.1, Gm6741, Atp8b3, Hs3st1, Morf4l2, Map6d1, GM10800, 9130230L23Rik, Gm5913, Chtop, Tecta, Ankrd68, Csf2rb, Tmsb10, Marcks, Ewsr1,
Rpsa-ps4, Inip, Gm3239, Zc3h12d, Ndufs6, Gm11196, Ccdc34, Tubb2a, Mad1l1, Trim72, Dcun1d2, Nefl, Tlr13, B4gat1, Troap, Tle5, Mrps21, Megf10, Gm10036, U2af1, Mblac2, GM10717, Gm10563, Syce1, 1700010I14Rik

Down-regulated or lower (250):
Myo18b, Adam11, Fut2b, Lbx1, Duox2, Col1a1, Gpr162, Col5a3, Trim63, Rimklb, Rai14, Tub, Pgf, Bmp6, Mcam, Grin2c, Notum, Mpped2, Myrf, Itpripl2, Ank1, Col6a2, Hrh3, Flt1, Hspb7,
Tbc1d10c, Lrig1, Rims4, Camsap3, Pde4a, Alox15, Prr5, Anpep, Adap1, Obscn, Kif26a, Prrt2, Als2cl, Fcgrt, Rasa4, Flnc, Clmn, Crim1, Smo, Fgfr3, Fgfrl1, Ckm, Cacng4, Ehbp1l1, Grm4,
Vwce, Togaram2, Mex3a, Gata2, Kcnn1, Rcor2, Kcnt1, Nefh, Wnt10a, Nckap5l, Nptx1, Cd209c, Prdm11, Espn, Artn, Lin28a, Cabp7, Mpl, Sema5b, Cpne5, Cyth4, Scn5a, Igdcc4, Krt79, Mmp15,
Dchs1, Fscn1, Septin4, Elfn2, Col8a2, Clic6, Erbb2, Ntrk1, Tead3, Alpl, Emilin2, Fzd10, Piezo1, Vangl2, Prr35, Plxnc1, Prss56, Itgb7, Eps8l2, Rin3, Baz1a, Plch2, Hr, Fndc5, Tnxb,
Sned1, Camk1d, Gpihbp1, Pkp3, Slc6a8, N4bp2, Asprv1, Plxna1, Kcnh3, Itpka, Dclk2, Rho, Crocc2, Mapk12, Stac2, Grep1, Itgal, Garem2, Elf4, Notch4, Adamtsl5, Trank1, Vav2, Slc38a3, Trarg1,
Mdga1, Tns1, Mybpc2, Gipc3, Nos1, Speg, Scara3, Rnd2, Mfap4, Bcorl1, Plagl1, Adgrb1, Rhbdl3, Msi1, Nr3c2, Lsp1, Zfp831, Wfikkn2, Chrna4, Sec14l2, Rbm24, Slc4a1, Flrt1, Nol4l, Ptpn7,
Ccdc88b, Scube1, Jag1, Shisa7, Zbtb46, Vsir, Kcnj4, Col5a1, Clcf1, Podnl1, Unc5b, Rab44, Col9a2, Sorbs3, Serinc2, Ppp1r18, Col7a1, Pdgfb, Papln, Lhx3, Mmp24, Pald1, Zfp423, Adgrl2, Prrg3,
Plekhg5, Plxnd1, Tbx10, Tspoap1, Adgra2, Pparg, Serpina10, Card10, Draxin, Pmp22, Aif1l, Alx3, Emilin3, Fmnl1, Sema7a, Skor1, Rab11fip5, Klhdc7a, Fam186a, Samd4, Ankrd63, Ankrd34b, Itpripl1, Ppl, Col4a2,
Myom3, Plcb2, Slc13a3, Cntn2, Des, Radil, Rapgefl1, Plxnb3, Ano7, Dgkk, Gpr37l1, Myo15a, Ltk, Zfp541, Pou2f2, Psd2, Txnip, Plekhg2, Hsf4, Pdlim2, Fibcd1, Mycl, Col2a1, Kcnq4, Rab11fip4,
Lcat, Itga5, Man2a1, Acap1, B4galnt3, Pianp, Npnt, Col17a1, Alpk3, Dtx1, Trip6, Prrt4, Wnt7b, Mknk2, Hif3a, Adgrb2, Ccdc102a, Mag, Duox1, Ptgfrn, Adcy7, Upk2, Epha2, Nynrin, Grin2d

Gene set: Zac1 Genes Imprinted Including GSE76032 1
Study: GSE76032
